LPAR4
Homo sapiens, Harmonizome dataset CM4AI KOLF21J CRISPRi Gene Perturbation Atlas

lysophosphatidic acid receptor 4. This gene encodes a member of the lysophosphatidic acid receptor family. It may also be related to the P2Y receptors, a family of receptors that bind purine and pyrimidine nucleotides and are coupled to G proteins. The encoded protein may play a role in monocytic differentiation. [provided by RefSeq, Feb 2009] (NCBI Entrez Gene Database, 2846)

Set type: gene perturbation
Association: gene-gene perturbation associations by differential expression of gene A following perturbation of gene B
Measurement: gene expression by RNA-seq

Increased expression (281):
CRYGB, IRX4, DCST1, AHSG, NOL3, EPOP, SLC2A2, GUCY1A1, DEPP1, SCN2B, TMPRSS6, TNFRSF13B, TICAM1, NOX3, PLIN4, ARHGEF38, RAB36, APOBEC4, LPO, CSDC2, CDH22, AKAP14, DCAF12L2, SLC22A14, EIF4E1B,
PTCH2, CPHXL, ADAMTSL4-AS2, NMBR, SHOX2, IFI16, CPO, TOR4A, CYP2E1, SLC6A3, TNFRSF6B, SERPINA10, NTRK1, UCN, TMEM71, PI16, LRRC73, INHBC, ENPP6, PIGM, PLVAP, SPINK6, FGL1, DNASE1L3, GABRA6,
KCNMB1, HCRTR2, SLC39A2, SLC5A11, ABCG4, USP50, OR1L8, LCN10, TTLL2, S100A1, COL15A1, NEU4, ADH1C, DCAF4L1, PCDHB6, FOXA2, PKP3, HES3, SERPINE3, SLC22A13, NME5, ELSPBP1, PAX6, MSC, MUSK,
PDYN, RPS21-DT, LOC122539214, STING1, TLE7, ST6GALNAC2, AANAT, TRPC7, SPI1, IL5, TMPRSS4, TMEM40, OR52E4, KCND3, CCN5, CABCOCO1, LINC02560, SYT15B, C17orf114, PRRT1B, ZNF593OS, AKAIN1, LY6L, TUBB8B, CFAP157,
SPATA46, SPMIP1, RTL5, DYNLRB2, C15orf62, TLR6, TLR1, IL4, NR1I3, IDO2, FCGR2A, CAPN14, SLFN14, ZNF436, IZUMO4, SPDYE6, FPR3, BHLHA9, KLRF1, GATA6, CSAG1, NDP, CNTN6, LTK, ABCB11,
ASIC3, ASIC4, NPIPB8, ATP2B3, EXOC3L4, RASAL3, SLC22A11, DYDC1, LRRK2, TOPAZ1, KLK10, OR13A1, ECM1, PRR15L, MC5R, RGR, POU3F2, BCL2A1, POTEF, GH1, SST, OR56B4, ZBED6, PRAP1, SLC34A1,
MAGEB17, EMILIN1, EFCAB3, CXCR4, KRT222, CPSF4L, KLF1, WFDC9, SLC6A17, TRADD, TAF7L, ZNF366, GP1BA, ALAS2, DYTN, SMIM22, IRGM, DRD2, VWA3B, TMPRSS15, TGM4, CFB, GPR149, EMCN, ESPNL,
CLCF1, OR6J1, ZNF804B, IL26, CCL27, CLEC18B, ITIH2, TPPP, CYP27B1, MYO1G, BMP3, TAS2R10, NPY2R, SGCG, CLNK, HEPACAM, PF4V1, CEL, FGR, UTS2R, LRRC15, MAGED4B, MMEL1, OR13G1, DHRS9,
OR51I2, SDS, MNX1, VWC2L, VAV1, ADCY9, ASF1A, PADI4, LIN7B, H2BC8, MLX, MMAA, KCNK7, CNDP1, ZNF536, HHAT, BANK1, HRH2, FEZF1, SLC11A2, THSD7A, DNAJC18, SRRM5, KY, BLNK,
CTSZ, SEPTIN10, NFXL1, POLR1G, ASF1B, ERC2, FCGRT, PHKB, DHTKD1, PLAT, ANKRD44, TTLL12, ANGPT1, FN3KRP, FMO5, ELOF1, PPP1R1B, PTCD3, FYRD1, SLC25A18, COL25A1, PPP1R16B, FKBP11, FUBP1, DTYMK,
GOLGA8B, SNAPC2, PNP, CDK10, GABRB3, PTPN13, CHMP4B, CALCOCO2, SUCLG1, LRP2BP, LRRC4, AADAT, GUK1, CYTH3, ZNF444, PPP1R3D, RMDN2, BBS4, PRTG, TUBB6, TMEM92, MCM9, TRMT5, ROR2, RNF122,
ANP32B, ARL14EP, POMT1, SP3, RMC1, SUSD1

Decreased expression (138):
TVP23B, CFAP70, MEDAG, GHDC, TCEANC, OVGP1, LIN37, SSC5D, RNF112, ABCC6, NPIPB15, GABRA2, SFXN3, NRG2, MANSC4, FAM227B, SLC15A5, ADGRE3, DKK2, E4F1, CYP4Z1, BTNL8, MST1, LYL1, CEP55,
SLC3A1, CXCL1, NSUN5, HAMP, AJM1, ARMCX5-GPRASP2, RIBC1, NHLH1, ACSS1, MYZAP, STRC, RGMB, NPC1, GOLGA8N, ARPC3, PIWIL4, UPK1A, PCDHB14, CYP2C18, F5, SLC31A2, CRHR1, SCARF1, LPAR4, LRRC59,
ZNF583, C20orf96, NGFR, ARRB1, MRPS15, NCOR2, COPZ1, NPTX1, HMG20A, SPN, H2BC17, KANK4, RTL6, ARL6, MFN1, ELOB, PIPOX, SMS, PLA2G4A, NSMAF, MAP6, RSL24D1, TBCCD1, FANCD2OS, CPT2,
THYN1, OAZ1, AK8, GLIS1, RBBP8, EPSTI1, ECT2L, VSIG1, SCAF4, TOMM7, SDF2, RABAC1, FA2H, C5orf22, AXIN1, C3orf18, CCL2, TIGD6, CNGB3, ASGR1, FRMPD4, SUGCT, ZNF275, MET, FHIP2B,
OLA1, SHPK, PIK3C2B, DNM3, RFNG, NKD1, TRIB1, CARD19, AXL, KYAT3, SDK2, USO1, TMEM168, STUM, ZNF443, VCPKMT, PGM2L1, DNAJC13, CMTM1, PARVB, CMAS, ACAP2, TAGLN, IRF6, TPGS1,
NBPF15, RNF212, TBCE, NME3, LRRC7, C8orf82, INMT, NEXN, AIFM1, FSCN1, SEMA3B, ENTPD1, EIF4E2
